formaldehyde 712 rat GSE7002 sample 3552
Rattus norvegicus, Enrichr library Drug Perturbations from GEO

Study: GSE7002
Set type: genes differentially expressed after treatment with a drug or compound
Resource: http://www.ncbi.nlm.nih.gov/geo/

Up-regulated or higher (414):
LOC686862, P2ry2, Rnd3, C4a, H2AFX, Hsd11b2, Tnfrsf12a, Csf3r, Moxd1, Krt17, LOC100910406, Timp1, Ppm1j, Duox2, Ndrg1, Cxcl3, Gadd45b, LOC685305, S100a8, Ceacam1, Cidea, Clcnkb, Nnt, Glal, Areg,
Hspb1, P2ry10, Sowahc, Lgals7, Samhd1, Lpo, C5ar1, Fam3d, Gbp4, Bex4, Sell, Birc3, Il23a, Hlx, F2rl2, Zbtb10, Tgm1, Dennd2c, Krt12, Zfand2a, Oasl, Cxcl10, Gjb6, Slc34a2, Rgs2,
Lilrb3, Reg3b, Depdc7, Napsa, Calb1, LOC100361349, Cxcr2, Mustn1, Tmem71, Dnajb1, Atf4, Obp2b, Slfn3, Csf3, Amelx, Rbp1, LOC362795, Ccl20, Rtp4, Lypd8, Exo5, Mmp8, Serpinb3a, Calcb, Sox7,
Tyrobp, Krt13, LOC100912093, Ccl6, Plet1, Amd1, Map3k8, Cxcl1, Cd86, Tnfrsf1b, Dnajb9, Adm, Mafb, S100a9, Arid5a, Ripk3, Rnase3, Hspa1b, Mefv, Gbp2, Sack1h, Ddit3, HIST1H3F, Crem, Wsb1,
Lrg1, Irf1, Arg1, Igg-2a, Bcl2a1, Arhgap9, Mcl1, Nos2, Mab21l3, Myc, Klk1, Hbegf, LOC100912996, Casp1, Tlr2, Serpinb10, Enpp2, Stfa2l3, Zmynd15, Ubd, Ncoa7, Oas1b, Zyx, F2rl1, Ambn,
LOC685020, Slc15a3, Ifit3, Gmfg, LOC102549726, Lpal2, Lypd8l1, LOC100912041, Sertad1, Fcgr2b, Taf13, Bcl3, Siglecf, Apobec1, Cxcl6, Egln3, Gnl3, Cd69, Cd300a, Cmah, Cited2, Il1a, LOC100363606, Tlr1, Ifit2,
Hmox1, Slc16a1, Gpnmb, Ccl2, Olr1, Utp3, Atf3, Aldh1a3, Nfkbia, Samd9, Plac8, Smim24, Nfkb2, Mx1, Hspa2, Stx11, LOC100361455, Lcn2, LOC100360174, Tmsb15b2, Armcx5, Ccr1, Ccrl2, Med21, Ly6c,
Pstpip1, Nr4a3, Ass1, Timm8a1, Noct, Dlx1, Ccl7, Mxd1, Dusp5, Nfkbiz, Slpi, Prok2, Pthlh, Sts, Dnase1, Klra17, Lypd3, Slc7a6os, Rnd1, Parp14, Slc39a4, Igfbp3, Bnip2, Fam110c, Ccl4,
Ptprc, Prss22, Pvr, Slc28a2, Pprc1, Ttpal, LOC102556004, Fgr, Il1r2, RGD1564318, Fgl2, Zbp1, Mafk, Hspe1, Ly6al, Egr2, Ccl3, Glrx, Gadd45a, Arl4d, Ap1s2, Btg2, Fbxo27, Plk2, LOC684841,
LOC685111, LOC100909675, Neurl3, Gp2, Ripor2, Dgat2, LOC100362543, LOC100912110, LOC366772, Arrdc2, Maff, Csrnp1, Reg3a, Saal1, Bcl10, Cd44, Slc7a11, Phlda2, Bnc1, Fcgr2al1, Bcat1, Fosb, Clca2, Cdkn2d, Prdm1,
Nabp1, Ifrd1, Dsg1, Herc6, Tcim, Tnf, Dsc2, Junb, Pglyrp1, Rab32, Fosl1, Nop56, Lsp1, Rbp2, Cks2, LILRB3L, Muc13, Zfp36, Pdk4, Cxcl2, Ppp1r3c, Sh2b2, Txnrd1, Igsf6, Hpgds,
Phlda1, Clca4l, LOC690768, Dedd2, Rac2, Slc16a3, Mt4, Arl5c, Oser1, Zfp772, Il1b, LOC687856, Edn1, Zcchc12, Mup18, Gas5, Slc5a5, Cxcl11, Polg2, Prss27, Rsrp1, Ypel4, Tuba4a, Vcan, Prr13,
Plaur, Piga, LOC102555751, Usp27x, Clk1, Ccl9, Srxn1, LOC100366216, B3galnt1, Clca4, Ctsl, Gch1, Coxfa4l3, LOC100361467, Pip, Upp1, Pde4b, Prss32, Efna1, Slc39a6, LOC100360507, Jchain, Hmx1, Serpinb2, Coq10b,
Srgn, Arg2, Usp18, Isg15, Gpr15lg, Cwh43, Ier3, Fosl2, Coro1a, Zc3h12a, Il1rn, Socs3, Fa2h, Ncf4, C1h19orf48, Gpr84, Ifgga2l1, LOC683399, Milr1, Ocm, Egr1, LOC683463, LOC363715, Reg3g, G0s2,
Nfil3, Clec7a, Pard6b, Bst1, Ebi3, Cdkn1a, Epha2, Fcnb, Dusp6, Oas1a, Bex1, Plek, Mt2, Errfi1, Samsn1, Stk17b, Fcgr1a, Ptgs2, GPR115, Clp1, LOC686380, Dusp11, Ppp1r15a, Nr4a2, Cst7,
Icam1, Hspa1a, Slc26a4, Lst1, Pitx2, Mapk6, Tmem171, Ch25h, Tmprss11d, Cd53, Il6, Plin2, Slfn2, Ereg, Lilrb4, Sla, Sprr1b, LOC500013, LOC100912465, Dnaja1, Trex1, Pcna, Marcksl1, LOC100910573, Plau,
Irf7, Mup5, Pilra, Dusp2, Sult1b1, Trib3, Glipr1, Myd88, Ly96, Grpel2, Ccnl1, Fcer1g, Gdf15, Rhoh

Down-regulated or lower (186):
Abcc4, Adam9, Adamts15, Adra2a, Ak7, Akr1c14, Alas1, Alox15, Alox5, Ano1, Arhgap18, Arhgap35, Arhgap44, Arhgef26, Ascl3, Asic2, Nat8f3, Atp6v1b1, Atp8b1, Bcl2l14, Bcr, Bhlhe41, Bmpr1a, Bmyc, Bpifb6,
Cc2d2a, Ccdc34, Ccn1, Ccnd2, Cdhr4, Celsr1, Cgn, Chodl, Cldn2, Cldn22, Cldn8, Nat8f5, Cp, Crim1, Cxxc5, Cyp2b2, Cyp4b1, Dbp, Dhrs3, Dixdc1, Dmrt2, Dnah7, Dnal1, Drc11, Dync2h1,
Efhc1, Ehhadh, Elmod1, Epas1, Ermn, Evi5, Fam107a, Fam107b, Fam227a, Fhod3, Fmo1, Fmo2, Fmo3, Foxa1, Fut8, Gabrp, Glul, Gna14, Gnai1, Gnat3, Gphn, Gpm6a, Gpr37, Hemgn, Hey2,
Hlcs, Hpgd, Ift70b, Igfbp5, Inhbb, Iqub, Jakmip2, Jam3, Kcnj1, Kcnj15, Kcnj16, Kcnk12, Klhl32, Lbp, Lca5, Lgi1, Lig1, Lmcd1, LOC100125365, Palld, Auts2, LOC100912727, LOC102554630, Pgcka1, Zfp106,
LOC691289, Pierce2, Lrrc26, Lrrc8b, Lrrc8d, Man1a1, Mansc1, Map3k19, Mecom, Mgat3, Mmp15, Myo1d, Myzap, Nadk2, Nek7, Nfatc1, Nipsnap2, Nr3c2, Ntf3, Odad4, Papss2, Pde4a, Pdgfc, Pgd, Phip,
Plagl1, Plch1, Pmp22, Por, Pou2af3, Ppp2r2b, Prkaa2, Prkacb, Prr15l, Prr5l, Ptk7, Ptpn13, Ptprg, Rasd1, Ratnp-3b, Rfx2, Myb, C10h17orf58, Rgmb, Rhbdd1, Rnf180, Ro60, Sall1, Sec14l2, Sec24d,
Sema3d, Senp7, Sfxn5, Shank3, Sipa1l3, Slc1a4, Slc23a2, Slc25a13, Slc43a2, Slc46a3, Slc6a6, Sox2, St3gal2, Stpg1, Syt17, Tasp1, Tef, Tgfb3, Tmem67, Tnfrsf19, Tns3, Trib2, Trio, Trpv4, Tsku,
Tst, Ttc39a, Ube2o, Ubn2, Usp2, Uts2r, Vwa3b, Wwc2, Zhx2, Zkscan1, Zfp467
